# RNASE3

Organism: Homo sapiens
Source: Harmonizome dataset CM4AI KOLF21J CRISPRi Gene Perturbation Atlas
Set type: gene perturbation
Association: gene-gene perturbation associations by differential expression of gene A following perturbation of gene B
Measurement: gene expression by RNA-seq

ribonuclease, RNase A family, 3. The protein encoded by this gene belongs to the pancreatic ribonuclease family, a subset of the ribonuclease A superfamily. The protein exhibits antimicrobial activity against pathogenic bacteria [provided by RefSeq, Oct 2014] (NCBI Entrez Gene Database, 6037)

Increased expression (221):
BTNL2, CPHXL2, BCAS1, HIC1, ASIC3, ALOX5AP, SHC4, LAPTM5, GRAP, LCT, GIP, SCGN, ZMYND15, H3C13, GJC2, IRF8, IMPG2, POU3F2, LINC02798, GDF10, CFAP157, FOSB, TNFRSF14, CHRD, LILRA4,
UGT1A8, CLDN9, FAM187B, MCM10, FPR3, IRF5, ZDHHC18, IL12RB1, PCDHA8, SLC22A16, SLC6A4, SKOR1, FOXR1, FETUB, SPINT3, ARHGEF15, C11orf87, STRA8, TNS4, CIT, SH2D6, ADTRP, HORMAD1, SLC6A3, SLC5A7,
FAM221B, PEMT, IGFL4, CELF1, CELF6, CABP4, CAPNS1, CRH, LOC107986837, STING1, SLC7A13, ELFN2, HAO2, ALDOB, DDC, VN1R2, ACER1, GUCY1A1, MATCAP2, MSANTD5, SPMIP10, LITAFD, LOC124903372, SMIM43, TEX13D,
TMEM273, CFAP141, TAFA3, MYZAP, USP47, ARMCX5-GPRASP2, OR2L2, DESI1, LOC124901872, PCARE, SLC9A3, IL5, SCRT1, OR8D4, ATP2B3, GLIPR1L2, SAA1, ZNF705D, SDR16C5, LRRN4CL, HNF1A, LGSN, GPR83, LRRC72, C6,
ZSWIM6, TRPM8, SIPA1L3, SLC40A1, MORC1, APOD, NACA2, LRRC46, IGFBP1, MRLN, NAF1, IL12A, CALML5, TRIM27, VAC14, PATE2, SLITRK5, AMER3, NUTM2B, PLGLB1, ACKR2, TBC1D21, ABHD1, SV2B, C2orf66,
WFDC6, GSTA2, TRIM7, RBBP8NL, NMBR, LMAN1L, MEPE, GOLGA8R, CFI, ITGAM, DMRT3, SCNN1B, TF, SLC6A17, SNX33, COX6A2, SIGLEC16, HRCT1, PLA1A, SAMD5, BSPH1, ARL13A, BCL2A1, HLA-DPA1, MS4A12,
TMEM52B, SNAI2, MMP26, CPLX4, AVP, TPRX1, LEP, SIMC1, ZFAND3, NOTO, STEAP4, MMP12, NUDT10, ADAM20, TGM7, RNF133, OCSTAMP, OC90, TMEM156, C4BPA, MYF6, PARP2, SLC9A2, PPP2CA, ADORA1,
PLK3, GDF6, SLC22A6, ARL4C, NF2, LZTS1, NYAP1, ITPA, DOCK1, CASKIN1, DNAJC18, C11orf91, NLRP14, MSI2, CCDC85C, STX8, UBR5, GMEB2, PAN3, RTN1, MEX3C, AASS, FN3KRP, MAP2K1, SPG21,
TRO, LCOR, ATP5ME, CEPT1, YPEL1, RPGR, FBXW11, CCDC150, CCDC107, HIBCH, NRCAM, IL18, ABCC4, SND1, NRTN, TENM3, DCUN1D2, PSPC1, CFTR, ANKRD7, SACK1G

Decreased expression (82):
MAPK15, STMND1, SPDYE17, LONRF2, SLC2A2, PPP1R14C, FAM86B2, H4C2, PLEKHA2, SULT6B1, ASCL5, CIMAP2, PSMA8, PXDC1, WDR54, NTNG2, PSEN2, CXCL2, HSP90AB1, IDH1, PPIC, TMC8, DNAI2, NGEF, CNIH4,
DHRS13, CD28, RBM20, SVOP, TLCD3B, ETAA1, CERKL, PLPP4, ATP5MC3, PCDHGB5, NEK5, NBPF8, GNG8, FKBP4, MARCHF9, SULT1A2, AQP3, SLC45A1, KIF5A, TOPBP1, BEX3, DHRS7, CNTN5, MX1, PLSCR2,
H4C4, KCNJ12, LAS1L, SPC24, KLHDC7A, RPL27A, TGFB1, SAMD13, SPIN2B, ZMYM3, TTC33, HDDC2, MYLIP, PUM2, TTLL4, UFD1, KISS1R, SUV39H1, SIN3A, CARM1, TPK1, SNX10, APH1A, CRIP1, MED8,
TRIM47, CCNK, TUBA8, IDUA, RUSC1, SIRAL1, F2R
